milrinone-3552
Homo sapiens, Harmonizome dataset CMAP Signatures of Differentially Expressed Genes for Small Molecules

Set type: small molecule perturbation
Association: gene-small molecule associations by differential expression of gene following small molecule perturbation
Measurement: gene expression by microarray

Increased expression (100):
ACP3, ADGRE1, AKAP8L, ALOX15B, ALOX5, APC, ARID1A, ASIC3, ATXN8OS, B3GNT3, BIN1, CA4, CAMK1, CASP5, CCR7, CD53, CDH11, CFAP69, CHN2, CLIC2, CLUL1, CNTNAP2, COL1A1, COL5A2, COX6A2,
CSF1R, ERAP1, ERN2, ERO1B, EVA1B, FAM110B, FLNC, FOLH1B, FRMD4A, GREB1, HAUS5, HDAC7, HFE, HOXB6, ID4, IDI2-AS1, IL16, JAM3, KCNAB2, KIF25-AS1, KLK13, KRIT1, L3MBTL1, LMTK1, LTBP4,
MAN1C1, MEF2C, MIOS, MMP25, MS4A1, MYL4, MYO7A, NEU2, NEURL1, NOD1, NOL10, NR2E3, OASL, OCM2, PC, PCDH7, PDZD2, PLEKHM1, POFUT1, PPP1R2C, PRRG4, PSG9, PTK2B, PTN, REC8,
RIMS2, RNF125, ROBO3, RTCA, RUNX1, S100A8, SCN10A, SDS, SEMA3B, SEMA4G, SLC7A8, SNHG14, SPHK2, SPIB, STK24, TENT5C, TMEM144, TNFAIP3, TPP1, TSC22D4, UBXN1, USP46, VAMP2, VPS9D1, XRCC3

Decreased expression (97):
ADGRE5, ALDOC, ANKFY1, AP1G2, APOLD1, APPL1, ARHGEF17, ASH1L, ATAD3A, ATG16L1, BBS10, BRPF1, BTF3P12, CCDC68, CD83, CDK3, CENPO, CFAP45, CGA, CHML, CIRSR, CLDND1, COG4, CPTP, CRYBB2P1,
CXADR, DDX54, DEAF1, DNMT3A, DYNC2H1, EMD, ENO2, ENTPD5, FAAH, FAM184A, FKBP5, FLCN, GCNT1, GNB1L, GTF2I, H4C6, HGSNAT, HIVEP3, HPS6, IFT140, ITPKB, KDM5C, KLF2, LCP1, LINS1,
LRP2, MED15, MED24, MEFV, METTL16, MITF, MRPS18C, MTERF4, MTRF1, MYO1F, NPFFR1, PADI1, PCDHB3, PIM2, PLA2G3, PLA2G4C, PLEKHM2, PRRC1, PRRG2, PTDSS2, RAB3IL1, RECQL4, RLN1, RRP9, RTL8A,
RUNDC3B, S100A4, SCD5, SHARPIN, SLC39A1, SLC39A7, STBD1, STIM1, SULT2B1, SULT4A1, TAF13, TBC1D19, TKFC, TLR5, TMPRSS3, TNKS2, TRAPPC11, WDR76, ZNF227, ZNF623, ZNF747, ZNF787
